Gene set: ERBB2 OE human GSE43730 sample 1133
Species: Homo sapiens
Database: Enrichr library Gene Perturbations from GEO
Study: GSE43730
Set type: genes differentially expressed after knockdown, knockout, mutation or overexpression of the named gene
Resource: http://www.ncbi.nlm.nih.gov/geo/

Up-regulated or higher (181):
SULF1, LINC00310, COL12A1, STAC, PCDH9, MSL3B, EMP3, ARFGEF3, CCL2, SUSD4, OR5M3, SORT1, BRWD1-AS1, CTH, PLLP, LRAT, LMNTD2, SLC8A1, DMBT1, SNAI1, ANKRD1, REPS2, UNC5D, LINC00654, CDH2,
ZEB1, GFPT2, CDH11, MACC1, REXO4, CXCL1, CCN1, SVIP, SERTAD4, KRT18, CMTM8, LAMP3, SNORD116-20, FAM184A, LPCAT1, PPARG, PLCH1, EHF, DGKE, PTX3, SEMA3A, GFOD2, C20orf203, LRRC8B, STMN3,
CABLES1, C2orf15, LY6G5B, LINGO2, ABCA6, SLC2A3, OR10H1, ACSL1, EPCAM, ZNF75D, MITF, LOC388022, TBL1X, SFTPD, TLCD4, RHOBTB3, SIGLEC5, SFMBT2, ARRB2, SLIT2, SYT14, DCN, PODXL, LCP1, IL6,
EYA1, PDE7B, PBOV1, HSD17B6, GLIPR1L2, EML5, CHGB, SRGN, PRTG, SLITRK4, MIR622, CCNJL, TMEM156, OR7D4, IL7R, ADGRL3, PPEF1, SNORD49A, FAM227A, TUBB7P, SNORD13P1, KCTD14, AXL, KRT8, IFI44L,
SLC27A2, SYNGR2, FLJ38668, SNORD116-14, ERBB2, LPL, CCDC102B, KHDRBS3, FHIP1A, SLC16A6, KLRC4-KLRK1, SPARC, CXADR, RLBP1, STC1, GXYLT2, UIMC1, SNORA62, ST8SIA6, LONP1, FLJ44896, EID2B, VEGFC, PAPPA-AS1, SPRY1,
MMP16, FLJ25715, SNORD1C, LRIG1, DDAH1, IL38, RTKN2, ATP8A1, GDA, NUP210, CHN1, ST3GAL5, EFCAB10, GLB1L2, CYFIP2, TGFB2, TGM4, FAT4, PPFIA2, NRP1, PDP1, SERPINE2, FPR1, PRSS23, RUNX2,
PLAAT3, SMOX, ANGPT1, PTPRJ, ZNF239, DCLK1, MIR181B1, DOCK10, KLHL4, SAMD12, CCDC169, PXDN, PPP1R9A, ADAM12, SNORD64, TYW1B, PRKAA2, RNU2-1, INSIG1, OR2Z1, SH3BGRL, NLE1, GLDC, HTR1D, SLC9A7,
TCEA2, NALCN, DHCR7, SIGLEC11, SNAP25, S100A4

Down-regulated or lower (419):
A2ML1, ABCA12, ACTR3C, ADGRG2, ADRB2, AFAP1L2, AGA, AKR1C2, AKR1C3, ALPK1, ANGPT2, ANGPTL3, ANK3, ANO10, ANXA8, AP1M2, APLF, APOBEC4, AQP3, ARHGAP42, ARHGEF3, ARL4D, ATL1, B4GALT4, BDKRB1,
BDKRB2, BMAL1, BORCS7, C1orf116, C1orf21, C1orf54, C1orf74, C5, C5orf63, C6orf52, CA12, CA2, CADM3, CAMK2N1, CAMK4, CARD6, CASP1, CATSPER2, CCDC146, CCDC68, CCDC80, CCNG2, CD24, CD59, CDH1,
CDH8, CDKL2, CEACAM1, CFAP20DC, CLCA2, CLDN20, COBLL1, COL17A1, CPQ, CROT, CSMD3, CSRP2, CSTA, CTSK, CTSV, CXCL11, CYP4F11, CYP4Z1, DAAM1, DEFB131A, DENND2C, DGKA, DHRS1, DHRS2, DHRS3,
DNAPTP3, DRC9, DSC2, DSC3, DSG1, DSG3, DUOX1, DUSP1, EDN1, EHHADH, EIF4E3, ELAPOR2, EML6, EPAS1, EPB41L4A, EPGN, ERMAP, ERV3-1, ERVW-1, ESRP1, EXOC6B, FAP, FAT2, FBLN1, FBXO3,
FGFBP1, FGFR2, FLJ45950, FLRT2, FLRT3, FN1, FOLH1, FOS, FRK, FRMD4B, FRMD6, FRY, FXYD3, FYB1, FYN, GABARAPL1, GABPB2, GAGE2E, GAREM1, GCNT4, GJB5, GM2A, GNA15, GPAM, GPR183,
GPR21, GPR22, GPR87, GPRC5D, GRAMD2B, GRHL3, GRIP1, GSDME, GSTP1, HBEGF, HERC6, HIVEP2, HRNR, HSP90AA6P, HSP90B2P, HSPA1L, IGFBP7, IL18, IL1A, IL1B, IL1RN, IL20RB, INPP5D, IRF6, ITGA2,
ITGA3, ITGB4, ITGB6, JAK2, JHY, JUP, KCNJ13, KCNJ15, KIAA0825, KIF13A, KIR2DL1, KIR2DL5B, KITLG, KLF4, KLF7, KLF8, KLK10, KLK7, KRT10, KRT14, KRT15, KRT16, KRT16P3, KRT17, KRT6A,
KRT6B, KRT6C, LAD1, LAMP2, LHFPL6, LIMA1, LINC01560, LINC02912, LMO7, LOC100127886, LOC100129884, LOC100130876, LOC100287290, LOC100506990, LOC157740, LPAR6, LRRK2, LTBP1, LYST, MAN1A1, MAOA, MAP1B, MAST4, MBOAT2, MEIS1,
MFAP5, MGP, MID2, MINDY2, MIR205HG, MIR221, MIR29C, MIRLET7A2, MLANA, MMP14, MMP28, MOB3B, MPZL2, MR1, MRAS, MRGPRX3, MSRA, MT1X, MTSS1, MUCL3, N4BP2, NCF2, NDRG1, NECTIN1, NEMP2,
NEO1, NFIA, NIPAL1, NRG1, NTAQ1, NUAK2, OAS1, OCR1, OPTN, OR2A4, OR2AE1, ORM1, OSBP2, PALMD, PATJ, PCDHB13, PCDHB14, PCDHB5, PCLO, PDCD4, PDGFD, PELI1, PI3, PIP4P2, PIR,
PLA2R1, PLD2, PLD5, PLET1, PLPP6, PLXDC2, PNLIPRP2, POF1B, PPP1R15A, PPP4R1L, PRKCH, PSTPIP2, PTPN13, PTPRZ1, RAB38, RAC2, RAET1E, RALGAPA1, RARRES1, RASA4, RASSF5, RASSF6, RBM11, RCAN3, RGS2,
RIMKLB, RNF141, RNF144B, RNF152, RNF180, RNF19B, RNU5A-1, RNU5B-1, RPEL1, RPL39L, RPSAP52, S100A14, S100A3, S100A7, S100A8, SACK1B, SAMD9, SAMD9L, SANBR, SAT1, SCD5, SCEL, SCNN1G, SENP7, SERINC2,
SERPINB13, SERPINB2, SERPINB3, SERPINB5, SERPINE1, SETBP1, SFR1, SGK1, SLC10A7, SLC16A2, SLC22A15, SLC25A27, SLC2A9, SLC35D2, SLC37A2, SLC44A2, SLC44A5, SLC6A14, SLC7A11, SLC9A9, SLITRK6, SLPI, SNAI2, SND1-IT1, SNORA21,
SNORA36A, SNORA36C, SNORA50A, SNORD20, SNORD38B, SNORD43, SNORD50A, SNORD52, SNORD56B, SNORD58A, SNORD59A, SNORD61, SPATA20, SPINK7, SPRR1A, SPRR1B, SPRR2A, SPRR3, SPTSSB, SRGAP1, SRGAP3, SRPX2, STARD7-AS1, STYK1, SUMO1P3,
SYCP2, SYN3, SYNE2, TAS2R20, TAS2R31, TAS2R39, TAS2R4, TBC1D19, TC2N, TCEAL9, TCF7L1, TCN1, TCP11L2, TGFB3, TGM1, THSD1, TIMP3, TLL1, TMC7, TMEM117, TMEM14EP, TMEM154, TMEM31, TNFAIP3, TNFSF10,
TP53I3, TP53TG1, TP63, TPRG1, TRAF3IP3, TRIM22, TRIM29, TRIM38, TRIML2, TRPC1, TTC39B, TXNIP, UBE2Q2, VARS2, VAV3, VGLL3, VSNL1, VWA5A, WSB1, XDH, XK, YPEL5, ZBED2, ZHX2, ZNF100,
ZNF136, ZNF185, ZNF204P, ZNF224, ZNF256, ZNF285, ZNF350, ZNF383, ZNF404, ZNF45, ZNF487, ZNF558, ZNF577, ZNF667-AS1, ZNF699, ZNF713, ZNF737, ZNF750, ZNF845
